# Betahistine

Organism: Homo sapiens
Source: Enrichr library LINCS L1000 Chem Pert Consensus Sigs
Set type: genes differentially expressed after treatment with a drug or compound
Resource: https://maayanlab.cloud/sigcom-lincs/#/Download

Up-regulated or higher (248):
CD177, VLDLR, SH3BP4, CXCL12, LTF, EXT1, DOCK10, IKBKE, GPER1, BSPRY, SNRNP25, MEIS2, ZSCAN18, ACTG2, PCP4, PRSS21, ISL1, IL1RN, NPY, G0S2, ATP1A1, GNAI1, DNM1L, MBP, CDK2AP1,
MAMLD1, AKT3, TRPC1, TIMP3, ALDH2, PLAT, VEGFC, PFKP, SEMA3C, KLK11, GALNT10, SLC4A4, ST6GALNAC2, TADA3, TNIP1, MXRA7, PCOLCE2, ARHGAP22, CAPN3, PXDN, CAD, NR4A3, RGS1, YME1L1, ACTA2,
INHBA, SLC26A2, CNN1, LEPR, PDLIM3, CD58, ATP2B4, PODXL, AKR1B1, NPR3, BCL6, GPI, CHI3L1, RHOBTB1, DUSP2, PITX1, PLAUR, AGAP1, FHOD3, PHLDA2, DEPTOR, BTK, SLIT2, OLFML2A, ANKRD27,
PDZRN3, ECHS1, MBOAT2, HPRT1, PRKCA, LOX, TUBB4B, RRAGD, SOD2, ACTN1, IKZF1, BCL2A1, AHNAK2, LXN, NRCAM, SORL1, ALDH3B2, MCM10, POLA2, CCNB2, BST2, SFRP4, SEC16A, VWA8, DHTKD1,
COCH, LGALS2, SLC5A6, ARHGAP32, SCGB2A1, SCUBE2, SIDT1, TCEAL2, SYNM, CRISP3, PADI4, FAIM, NDRG2, ABCC4, IL2RG, PBX3, FYB1, PDIA3, FXYD6, AK1, IFRD2, TPM2, SLC14A1, NRIP3, SMC6,
ALAD, FMO2, AKAP1, SDC1, CXCL3, MSRB2, PNMA2, OAT, TOR1A, ALDH18A1, KCNN4, PDE4DIP, TMEM158, ZNF331, CKAP4, SLC47A1, SCG5, COG7, S100A7, ID4, CAPRIN2, CSRP1, BEX4, DSP, AZGP1,
FGF1, S100A12, CEACAM8, MYLK, AEBP1, BOP1, SF3B3, SPINK2, AURKB, EREG, DNAAF5, CAPG, NAA15, GNAS, FXYD3, FBXO11, RBP1, IL7R, POLR2I, DCT, STEAP3, PLXNC1, RNF130, CDC20, HSPA5,
IARS2, HTRA1, KLF9, FCER1A, BNC2, CRABP1, RHOBTB3, IL6R, KRAS, PIK3R1, PRG2, C1S, MMP9, MGLL, PALLD, CCNE1, JMJD6, TNS3, CLC, INAVA, TRAF1, GREM1, RASSF1, ATP6V0E2, TMEM38B,
CTSZ, RNASE3, COL8A2, SELL, PSCA, CYCS, KRT5, COL5A1, IGLL1, CD84, CEBPA, PRR7, HP, LAMB3, AR, SORT1, SLC39A4, BPI, ENAH, HAS2, TEX261, TOX, MLPH, FAM171A1, ANKRD11,
RRP12, PUF60, COQ8A, BAG3, SDF2L1, CUL1, DACT1, TAGLN, DDX21, EPHX1, PADI2, NFIC, LCN2, CHST11, FN1, CTSA, CRISPLD2, LRRC15, APOBEC3B, EYA2, GPD1L, ROCK2, VCAM1

Down-regulated or lower (247):
AADAC, ADGRG2, ADH5, ADIRF, AFF1, AGR2, AIM2, AKR1C3, ALOX5, ANXA5, APOD, AQP3, ARF6, ARHGAP29, ARNT2, ASS1, ASXL2, BCL2L1, BEX1, BLVRB, CAMK2N1, CARMIL1, CASP1, CASP10, CCL13,
CCNB1, CCND2, CCR2, CD163, CD209, CD40, CD55, CD9, CD99, CDC42, CDS1, CFD, CHIC2, CHN2, CLDN1, CLDND1, CLEC2B, COL4A2, COXFA4, CPB1, CPS1, CRIP1, CRK, CST5, CTH,
CTSC, CTSE, CXADR, CXCL14, CYP4B1, DAPK1, DAXX, DCLK1, DCUN1D1, DEFA5, DEGS1, DMAC2L, DMBT1, E2F2, EAPP, ENTPD1, EZR, F13A1, FAM13A, FBXL7, FBXW7, FGFR2, FKBP5, FMR1, FUT8,
FZD6, GAB2, GDF15, GJA1, GSTA1, HACD3, HBB, HLA-DMB, HMG20B, HMGCS1, HOXC6, HSPA4, HSPA6, HSPA8, IFI27, IFI44, IFI6, IFIT3, IFT57, IGF2BP3, IGFBP2, IRF7, IRF9, ISG20, JAG1,
KCNJ16, KCNJ2, KDM6A, KIAA0040, KRT18, L1TD1, LAMA5, LAP3, LGALS4, LMAN1, LPAR2, LSM5, LTB, LYVE1, MAFB, MAOA, MAPKAPK2, MARCO, MKNK1, MLLT11, MMD, MMP2, MOB4, MT1E, MYO1B,
MYRF, NAT1, NCF2, NEDD9, NELL2, NFE2L3, NMU, NOTCH2NLA, NPTX2, NRN1, NTRK2, NTS, NUDT9, NUSAP1, OSMR, P2RY14, PBK, PCSK5, PCSK6, PDK4, PFDN4, PFKL, PHF20, PIM2, PIP4K2C,
PIR, PLA2G2A, PLIN2, PON2, PPIC, PQBP1, PRR15L, PSAT1, PSMA6, PTPRN2, R3HDM4, RAB21, RAPGEF5, RASL11B, RBM3, RBM6, RBX1, REG1A, REG1B, RELB, RGS2, RNASE1, RND3, RNF167, RPS27L,
RPS6KA2, RRAS2, S100P, SAP30, SASH1, SCARB2, SCGB1A1, SDC3, SDC4, SELENOP, SERINC5, SERPINB9, SESN1, SFTPC, SHC1, SLC12A2, SLC17A7, SLC30A1, SLC34A2, SLC38A1, SLC38A2, SMARCE1, SNAP25, SNX10, SOCS1,
SP3, SPRY1, SPTBN1, SRGN, SSBP2, SST, SSX1, ST6GALNAC5, STC1, STIMATE, STX12, STXBP6, SWAP70, SYBU, SYT1, TBL1XR1, TBX3, TCF4, TFF1, TFF3, TGFBI, TGFBR2, TGIF1, THAP10, TM4SF1,
TM4SF4, TMEM100, TMEM259, TMSB15A, TNFSF10, TOX3, TPD52, TPSAB1, TPSB2, TRIM22, TRIM8, TUT7, TXNDC9, TXNIP, UBE2B, UBE2H, UCP2, USP7, VSIG4, ZCCHC10, ZNF395, ZNF721
